Organism: Mus musculus
Source: Enrichr library Drug Perturbations from GEO
Set type: genes differentially expressed after treatment with a drug or compound
Resource: http://www.ncbi.nlm.nih.gov/geo/

Up-regulated or higher (338):
2010003D24Rik, 2810459M11Rik, 2900041H08Rik, 4930539C22Rik, 4931419H13Rik, 4933411O13Rik, 5033421B08Rik, 5730564C23Rik, 8030445P17Rik, 9430012M22Rik, 9530013L04Rik, 9530083O12Rik, 9630030I15Rik, A830036E02Rik, Abhd16b, Ache, Acot12, Actn3, Adamts2, Adamts4, Adcy10, Ak5, Aoah, Aoc1, Apol9a,
Aqp5, Arl11, Arsi, Arsj, Art1, Asap3, Atcay, Atp6v0a4, Aurkb, AY074887, Bbox1, BC048679, Bex1, Bglap, Bmerb1, Bmp1, Bmper, Bub1, C130051G18Rik, C1qtnf1, C1qtnf3, C1qtnf5, C1qtnf6, Ca5a, Hpca,
Cacng1, Cacng5, Ccdc184, Ccdc80, Cckar, Ccl12, Ccl7, Ccl8, Ccn4, Ccn5, Cd209a, Cd209c, Cd248, Cd276, Celf3, Celf4, Cenpi, Cfap144, Cgref1, Chit1, Chrna3, Chrnd, Cibar2, Cilp, Cimip2b,
Ckap2l, Ckm, Ckmt2, Clec11a, Clec4d, Clec4n, Col11a1, Col16a1, Col1a1, Col1a2, Col2a1, Col3a1, Col5a1, Col5a2, Col8a1, Col8a2, Colec10, Comp, Cplx1, Cpz, Creb3l3, Crlf1, Crmp1, Cryba1, Csf3r,
Cthrc1, Ctsk, Cuzd1, Cyp2a22, Cyp2c54, Cyp2f2, Cyp8b1, D030005H02Rik, D130043K22Rik, Dcstamp, Ddah1, Ddc, Ddit4l, Depdc1a, Dgkk, Diaph3, Dio3, Dio3os, Disp2, Dkk1, Dlgap3, Dmp1, Dnajc22, Dnajc6, Dnase1l3,
Dpep2, Duox1, Duxbl1, Dync1i1, Dynlt4, E030002G19Rik, Ecrg4, Efcab10, Efemp2, Entpd3, Epha3, Ephb2, Ephb3, Epyc, Esm1, F5, Fam167b, Fap, Fbln1, Fbn2, Fcgr1, Fcgr4, Fgf18, Fgf21, Fkbp11,
Fmod, Fndc1, Foxa1, Foxj1, Frzb, Fst, Fstl1, Galr2, Gap43, Gdap1, Rgs16, Gdf2, Gdf6, Gjb4, Gjb5, Gldc, Gm11992, Gm9767, Gpr158, Gpr88, Gria1, Gscdt, Gxylt2, H19, Hand1,
Hapln4, Hhipl1, Hoxb9, Hs3st2, Htr3b, Htr7, Htra4, Igf1, Igfbp2, Il6, Ina, Itga11, Jsrp1, Kcnmb4, Kcnmb4os2, Klkb1, Klrb1b, Kmo, Leap2, LOC102633540, Lox, Loxl2, Loxl3, Lrrc15, Lrrc25,
Lrrc4c, Lrrc55, Ltbp2, Lum, Macc1, Map4k3, Mast1, Matn3, Matn4, Mctp2, Mdk, Mei1, Mfap2, Mgarp, Mmp14, Mmp2, Ms4a7, Mtcl3, Muc13, Mup5, Mup6, Mybpc1, Mybph, Myf6, Myh4,
Myl2, Mylpf, Myot, Myoz1, Nap1l2, Nefh, Nek5, Nr0b1, Nr1i2, Nr1i3, Nrcam, Nrip3, Nxpe5, Odad4, Olr1, Or2g1, Or7a42, Pbp2, Pcolce, Phox2b, Phyhip, Pirt, Pla2g2e, Plk5, Plod2,
Ppfia3, Ppic, Prickle1, Prnd, Prrx2, Prss35, Prss46, Ptgfrn, Ptx3, Pvalb, Pycr1, Rab3b, Rab7b, Radx, Ren1, Ren2, Resp18, Rhbg, Rnf138rt1, Rnf208, Saa3, Sack1e, Scg2, Scg5, Serinc2,
Serpina7, Sfrp1, Sfrp2, Sfrp4, Shroom1, Slamf9, Slc17a2, Slc17a4, Slc35d3, Slc6a2, Slc7a2, Slitrk1, Smim3, Smtnl1, Socs7, Sparc, Spink2, Spon2, Srpx2, Ssc5d, Sstr2, St8sia3, Stag3, Stra6l, Styk1,
Sult4a1, Syt4, Tfpi2, Thbs1, Thbs2, Timp1, Tmem119, Tmem130, Tmem145, Tmem179, Tmem45a, Tmem54, Tmod4, Tnfrsf11b, Tnfsf8, Tnk1, Tnmd, Tnn, Tnnc2, Tnni2, Tnnt3, Trem2, Ttc9b, Ttpa, Ugt2b35,
Vmo1, Vsig4, Wdr17, Wfdc12, Wfdc17, Wfdc21, Wnt10b, Wnt7a, Xirp2, Zcchc12, Zfp469, Zfp775, Zfp941

Down-regulated or lower (262):
Tal2, Sgcg, Rbpms, Mettl5os, Cd1d2, Cltrn, Unc93a, Slc6a19, Popdc1, Limch1, Spint2, Ifnlr1, Mug2, Rgs18, Stfa2l1, Acot4, Wdr93, Nxnl1, Apoa2, Actc1, D630004D15RIK, Lgr6, 5430411C19Rik, Gtpbp10, Relch,
Nlrp1a, Stk26, A230107N01Rik, Nexn, Pgpep1l, Fam47e, Asb9, Cldn34c1, Hamp, Fga, Thsd4, Vip, Gp9, Atp6v1c2, Tlcd4, Tafa1, Nr1d1, Chmp4c, Slfn1, Apoh, Slc22a2, Tnfrsf13c, Prg3, Prdm16os, Trappc13,
Nr1d2, Slc34a1, Rbm24, Scin, Rnf182, Ppef1, Slc22a6, Hspa1a, Kcnj1, Pdyn, Zfp831, 4930477O03Rik, Corin, Nrn1l, Gc, 1700018M17Rik, Slamf6, Klhdc1, Fbxo30, Lck, Pygm, Hspa1l, A430036H03Rik, Ces3b, Acsm2,
9530026P05Rik, Lrrn4, Map3k7cl, Zfp677, Vmn2r84, Plek2, Cubn, Igfbp1, Elfn2, Tbx18, Gm16485, Acvr1c, Eppk1, Mug1, Birc2, B130021B11Rik, Epm2a, Tmigd1, Fundc2, Ugt3a1, Svs6, Pdzrn4, Serpinb10, Slc34a3, 9130214F15Rik,
Cecr2, Syde2, Bpifa1, Mark1, Cxcr2, Bbs1, Npnt, Slc22a3, Fut4, Asb2, Popdc2, 9430047L24Rik, Siah1a, B230114P17Rik, Rnls, Slc22a1, Cav2, Ggt1, Fgg, Sgk2, Gpm6a, Inka2, Asprv1, Adh7, Iglc3,
Txlnb, Cd69, Atcayos, Stum, Degs2, Tmem71, Svs4, Lratd1, Mlc1, S1pr4, Or14j7, Alox15, Npy1r, Akr1c21, Fam169b, 4931432P07Rik, Slc4a4, F12, Snorc, Zfp879, Pip5k1b, Slc15a2, Zfp53, Tcp10c, Gm14023,
Klk1, mt-Nd4l, Cyp3a41a, Klk1b5, Ppp1r3c, Calb1, 9530006C21Rik, Ambp, Cpe, Tceal1, Ces1c, Tspan10, Crct1, Igkv14-111, Zfp119a, Spib, 9330153N18Rik, Ipcef1, Gipc2, Lhx8, Kbtbd13, Zfp354b, 9330159M07Rik, Gja6, Idi2,
Dnase1, Kcns3, Slc27a5, 9930111J21Rik2, Mbd2, Grm3, Luzp2, Hsh2d, Serpinb2, Fcmr, Alkal2, Shq1, Cd3g, Clec1b, P2rx1, Rrad, Vstm2b, Fbxl22, 4930573O21Rik, Miox, Pln, Sell, C230035I16Rik, P2ry12, Dmxl1,
Rad54l2, Nfe2, Umod, Ucp3, 2310001K24Rik, Kcnab1, Ell3, Ms4a1, Or5t5, Sh3rf2, Bche, Kif12, Mmp7, Ly75, 2010001K21Rik, Mmp8, Gjd2, Hipk3, Zfp229, Kap, Ppbp, Or4g17, Slc5a2, Mylk4, Wfdc2,
Myl7, AI605151, Cyp2a5, Tgm4, Znrf3, Lrp2, Fgd4, Zfp715, S100a8, Glycam1, Fam81a, 3110001I22RIK, Pygo1, Gimap4, Cap2, Wfdc15b, Cyp2b10, Arc, Fgf13, Tmem47, Mirt1, Kcnmb1, Klk1b27, Ranbp3l, Fmo3,
BC117090, Ptp4a1, Bfsp2, C330006P03Rik, Phkg1, Svs5, Cdh16, Sgca, Pwwp3b, Klk1b1, Klhl38, Igh-V10

Gene list: ANGIOTENSIN II 172198 mouse GSE17901 sample 3679
Study: GSE17901
